CPC004 PC3 24H-mycophenolic acid-10.0
Homo sapiens, Enrichr library LINCS L1000 Chem Pert

Set type: genes differentially expressed after treatment with a drug or compound
Resource: https://clue.io/

Up-regulated or higher (35):
- ACAN (aggrecan)
- ACKR4 (atypical chemokine receptor 4)
- AGK (acylglycerol kinase)
- APOE (apolipoprotein E)
- ARID1A (AT-rich interaction domain 1A)
- ASIC2 (acid sensing ion channel subunit 2)
- ATAD2 (ATPase family AAA domain containing 2)
- BAZ2A (bromodomain adjacent to zinc finger domain 2A)
- BECN1 (beclin 1)
- CD8B (CD8 subunit beta)
- CDC14A (cell division cycle 14A)
- COPS8 (COP9 signalosome subunit 8)
- DTNA (dystrobrevin alpha)
- DUSP1 (dual specificity phosphatase 1)
- EPS8 (EGFR pathway substrate 8, signaling adaptor)
- FAM163A (family with sequence similarity 163 member A)
- FDPS (farnesyl diphosphate synthase)
- GCAT (glycine C-acetyltransferase)
- GYPA (glycophorin A (MNS blood group))
- HAVCR1 (hepatitis A virus cellular receptor 1)
- HUS1 (HUS1 checkpoint clamp component)
- ITGB3 (integrin subunit beta 3)
- NPBWR2 (neuropeptides B and W receptor 2)
- NR2F6 (nuclear receptor subfamily 2 group F member 6)
- PKP3 (plakophilin 3)
- PMP22 (peripheral myelin protein 22)
- PMPCA (peptidase, mitochondrial processing subunit alpha)
- PNLIPRP2 (pancreatic lipase related protein 2 (gene/pseudogene))
- PPIL2 (peptidylprolyl isomerase like 2)
- RARB (retinoic acid receptor beta)
- ST3GAL6 (ST3 beta-galactoside alpha-2,3-sialyltransferase 6)
- ZSCAN5A (zinc finger and SCAN domain containing 5A)
- ZSWIM1 (zinc finger SWIM-type containing 1)
- ZWILCH (zwilch kinetochore protein)
- ZWINT (ZW10 interacting kinetochore protein)

Down-regulated or lower (33):
ALX3, AP3S2, BAD, C3, CCNH, CHUK, CLTB, CNIH1, COL2A1, COL4A3, CTTN, DAXX, H3C12, HERC6, HLA-DMA, KIF14, KXD1, OXCT1, PRPF18, RFC2, SLC19A4P, TRAM2, XPNPEP1, ZNF783, ZNF79,
ZNF839, ZNHIT2, ZNHIT3, ZPBP, ZSCAN12, ZSCAN16, ZYX, ZZEF1
